Organism: Homo sapiens
Source: Enrichr library LINCS L1000 Chem Pert
Set type: genes differentially expressed after treatment with a drug or compound
Resource: https://clue.io/

Up-regulated or higher (66):
ANOS1 ARL6IP5 ASRGL1 CA12 CASP7 CELF2 CFB CLDN10 CLU CPD CRYAB CYB5A DEFB1 DLG5 DUSP3 FGB FGG FLRT3 FOLR1 FXYD2 GPX3 HBB HMGCS1 HMOX1 HSPB1
HSPB8 HTATIP2 LDOC1 MID1 MMP7 MUC1 MVP NEBL NNMT NOTCH1 NPY1R P4HTM PAPSS2 PDZK1IP1 PGGHG PIK3R1 PLAGL1 PRSS23 PXDN QPCT RETREG1 S100A10 SC5D SCN3A SEL1L3
SELL SLC11A2 SLC1A1 SLC34A2 SLC35A3 STAT1 SYBU TACSTD2 TM7SF2 TNFSF10 TSPAN13 TTC39A UCP2 VTCN1 WDR6 WFDC2

Down-regulated or lower (59):
AK4, ANXA3, C7, CD24, CD52, CENPU, CHIC2, CLC, CSRP1, CXCL3, CYTL1, DEFA4, DKK3, DPYSL3, DTL, DUSP6, EPHA3, ETV1, FBXO21, FERMT1, FLRT2, FOSL1, FXYD6, GLI2, HBEGF,
HIRA, HLA-DPA1, HMGB2, HOPX, IER2, IER3, IGHM, ISLR, KIF14, LYZ, MARCKS, MPO, MYH11, PCNA, PDGFRA, PDLIM3, PHLDA1, PLAT, PLAU, PLN, PRG2, PSRC1, RPIA, RRM2, S100A12,
SFRP1, SOBP, SOX9, SPRY2, TCF21, TMEM158, TUBA4A, UAP1, UBE2S

Gene set: LJP007 HCC515 24H-PD-0325901-0.12
